# CPC015 A549 24H-nafronyl oxalate-10.0

Organism: Homo sapiens
Source: Enrichr library LINCS L1000 Chem Pert
Set type: genes differentially expressed after treatment with a drug or compound
Resource: https://clue.io/

Up-regulated or higher (70):
- ABI2 (abl interactor 2)
- ACO2 (aconitase 2)
- ADA (adenosine deaminase)
- ADAP1 (ArfGAP with dual PH domains 1)
- ADH5 (alcohol dehydrogenase 5 (class III), chi polypeptide)
- ADRA1A (adrenoceptor alpha 1A)
- ADRA2B (adrenoceptor alpha 2B)
- AK2 (adenylate kinase 2)
- AKT3 (AKT serine/threonine kinase 3)
- APOBEC3A (apolipoprotein B mRNA editing enzyme catalytic subunit 3A)
- APOBEC3B (apolipoprotein B mRNA editing enzyme catalytic subunit 3B)
- ARFIP1 (ARF interacting protein 1)
- ARHGAP33 (Rho GTPase activating protein 33)
- ARID5B (AT-rich interaction domain 5B)
- ARPC2 (actin related protein 2/3 complex subunit 2)
- ATF5 (activating transcription factor 5)
- ATF7IP (activating transcription factor 7 interacting protein)
- ATP5PF (ATP synthase peripheral stalk subunit F6)
- ATP6V0E1 (ATPase H+ transporting V0 subunit e1)
- BMP3 (bone morphogenetic protein 3)
- BTBD2 (BTB domain containing 2)
- C11orf71 (chromosome 11 open reading frame 71)
- CALU (calumenin)
- CASKIN2 (CASK interacting protein 2)
- CASP6 (caspase 6)
- CCDC144A (coiled-coil domain containing 144A)
- CD81 (CD81 molecule)
- CDH2 (cadherin 2)
- CHCHD7 (coiled-coil-helix-coiled-coil-helix domain containing 7)
- CLEC7A (C-type lectin domain containing 7A)
- CREBBP (CREB binding lysine acetyltransferase)
- CUL5 (cullin 5)
- CYP1A2 (cytochrome P450 family 1 subfamily A member 2)
- DCAF6 (DDB1 and CUL4 associated factor 6)
- DHRS12 (dehydrogenase/reductase 12)
- DYNLL1 (dynein light chain LC8-type 1)
- EDA (ectodysplasin A)
- EIF3A (eukaryotic translation initiation factor 3 subunit A)
- ERAP1 (endoplasmic reticulum aminopeptidase 1)
- ERG28 (ergosterol biosynthesis 28 homolog)
- ETF1 (eukaryotic translation termination factor 1)
- FOXF1 (forkhead box F1)
- FRZB (frizzled related protein)
- GFAP (glial fibrillary acidic protein)
- GFPT1 (glutamine--fructose-6-phosphate transaminase 1)
- GLUL (glutamate-ammonia ligase)
- GRWD1 (glutamate rich WD repeat containing 1)
- HADHB (hydroxyacyl-CoA dehydrogenase trifunctional multienzyme complex subunit beta)
- HBB (hemoglobin subunit beta)
- HERC5 (HECT and RLD domain containing E3 ubiquitin protein ligase 5)
- IL16 (interleukin 16)
- ITGA5 (integrin subunit alpha 5)
- KCNQ1 (potassium voltage-gated channel subfamily Q member 1)
- LAP3 (leucine aminopeptidase 3)
- LCN2 (lipocalin 2)
- LGI1 (leucine rich glioma inactivated 1)
- LMO4 (LIM domain only 4)
- NOL3 (nucleolar protein 3)
- NRF1 (nuclear respiratory factor 1)
- PCM1 (pericentriolar material 1)
- PHGDH (phosphoglycerate dehydrogenase)
- PLS1 (plastin 1)
- PRCP (prolylcarboxypeptidase)
- RASGRF1 (Ras protein specific guanine nucleotide releasing factor 1)
- SLC5A6 (solute carrier family 5 member 6)
- SORBS3 (sorbin and SH3 domain containing 3)
- TIPARP (TCDD inducible poly(ADP-ribose) polymerase)
- TRIM13 (tripartite motif containing 13)
- USP14 (ubiquitin specific peptidase 14)
- ZNF451 (zinc finger protein 451)

Down-regulated or lower (87):
- ABCC5 (ATP binding cassette subfamily C member 5)
- ADGRE3 (adhesion G protein-coupled receptor E3)
- AKT1 (AKT serine/threonine kinase 1)
- ALOX12 (arachidonate 12-lipoxygenase, 12S type)
- ALX3 (ALX homeobox 3)
- AQP7 (aquaporin 7)
- ASS1 (argininosuccinate synthase 1)
- ATP5F1D (ATP synthase F1 subunit delta)
- BTD (biotinidase)
- CALU (calumenin)
- CAP2 (cyclase associated actin cytoskeleton regulatory protein 2)
- CARMIL1 (capping protein regulator and myosin 1 linker 1)
- CD47 (CD47 molecule)
- CDC42EP4 (CDC42 effector protein 4)
- CDHR1 (cadherin related family member 1)
- CDKN2D (cyclin dependent kinase inhibitor 2D)
- CHP2 (calcineurin like EF-hand protein 2)
- CILP (cartilage intermediate layer protein)
- CMAS (cytidine monophosphate N-acetylneuraminic acid synthetase)
- COL4A3 (collagen type IV alpha 3 chain)
- COMMD8 (COMM domain containing 8)
- COX7A2 (cytochrome c oxidase subunit 7A2)
- CYBB (cytochrome b-245 beta chain)
- DDX27 (DEAD-box helicase 27)
- DEGS1 (delta 4-desaturase, sphingolipid 1)
- DUSP3 (dual specificity phosphatase 3)
- DYRK1B (dual specificity tyrosine phosphorylation regulated kinase 1B)
- EIF4EBP1 (eukaryotic translation initiation factor 4E binding protein 1)
- ERLIN1 (ER lipid raft associated 1)
- FAM149B1 (family with sequence similarity 149 member B1)
- FAM153A (family with sequence similarity 153 member A)
- FRMPD4 (FERM and PDZ domain containing 4)
- GFI1B (growth factor independent 1B transcriptional repressor)
- H2AC4 (H2A clustered histone 4)
- HDC (histidine decarboxylase)
- HUS1 (HUS1 checkpoint clamp component)
- IGF1R (insulin like growth factor 1 receptor)
- IL6ST (interleukin 6 cytokine family signal transducer)
- IPO9 (importin 9)
- ITCH (itchy E3 ubiquitin protein ligase)
- JMJD6 (jumonji domain containing 6, arginine demethylase and lysine hydroxylase)
- JPT2 (Jupiter microtubule associated homolog 2)
- KCNA6 (potassium voltage-gated channel subfamily A member 6)
- KCND3 (potassium voltage-gated channel subfamily D member 3)
- MAPKAPK5 (MAPK activated protein kinase 5)
- NOS3 (nitric oxide synthase 3)
- NPEPL1 (aminopeptidase like 1)
- NR3C1 (nuclear receptor subfamily 3 group C member 1)
- PEA15 (proliferation and apoptosis adaptor protein 15)
- PLP1 (proteolipid protein 1)
- PLSCR2 (phospholipid scramblase 2)
- PLXDC1 (plexin domain containing 1)
- PLXNA1 (plexin A1)
- PODNL1 (podocan like 1)
- POLR1HASP (POLR1H antisense, pseudogene)
- PPP1R14B (protein phosphatase 1 regulatory inhibitor subunit 14B)
- PROS1 (protein S)
- PRPF18 (pre-mRNA processing factor 18)
- PSME2 (proteasome activator subunit 2)
- RFPL2 (ret finger protein like 2)
- RFX1 (regulatory factor X1)
- RHOV (ras homolog family member V)
- RPA1 (replication protein A1)
- RPL18 (ribosomal protein L18)
- RREB1 (ras responsive element binding protein 1)
- SH3BP5 (SH3 domain binding protein 5)
- SIKE1 (suppressor of IKBKE 1)
- SLC22A1 (solute carrier family 22 member 1)
- SLC29A1 (solute carrier family 29 member 1 (Augustine blood group))
- SLC3A2 (solute carrier family 3 member 2)
- SNAPC3 (small nuclear RNA activating complex polypeptide 3)
- SNCA (synuclein alpha)
- SOD2 (superoxide dismutase 2)
- SPINK2 (serine peptidase inhibitor Kazal type 2)
- SQLE (squalene epoxidase)
- SRC (SRC proto-oncogene, non-receptor tyrosine kinase)
- SRGN (serglycin)
- SSTR3 (somatostatin receptor 3)
- STAT5B (signal transducer and activator of transcription 5B)
- SULT1E1 (sulfotransferase family 1E member 1)
- TSPAN4 (tetraspanin 4)
- XBP1 (X-box binding protein 1)
- XPNPEP2 (X-prolyl aminopeptidase 2)
- ZNF839 (zinc finger protein 839)
- ZNF84 (zinc finger protein 84)
- ZNRF4 (zinc and ring finger 4)
- ZP2 (zona pellucida glycoprotein 2)
